# Gsk 24 Hrs Weeks GSE114267 2

Organism: Homo sapiens
Source: Enrichr library RNAseq Automatic GEO Signatures Human
Set type: genes differentially expressed between conditions of a GEO RNA-seq study

Up-regulated or higher (250):
GSR, TRPM8, STX2, NDRG1, SLC26A2, GFPT1, ELK4, DNM1L, NEDD4L, MPZL1, KLF15, TXNRD1, ACSL3, KCNMA1, L3MBTL3, YES1, RAB3IP, SLC33A1, CLGN, THRB, DEGS1, HCFC2, GUCY1A1, SLC45A3, FZD5,
UFM1, SETD7, SMURF2, SEL1L, HMGCR, CHD7, EPB41L5, KLK2, SASH1, S100A11, ARG2, UQCC2, AGPAT5, ZBTB10, ATMIN, TARS1, HSPA13, LPIN1, IQGAP2, KRT18, UBE2G1, ABHD3, LRRFIP2, BTG1, RDH11,
SPECC1L, HMOX1, LYST, HES6, KCNN2, SELENOP, PSMD8, PANK3, HACD2, HMGXB3, RALGAPB, RNF11, CDK6, RPF2, B2M, G3BP2, ZNF589, ELF2, SLC39A10, ERRFI1, TP53BP2, ZNF350, EDEM3, DNAJC3, ODC1,
SLC25A20, POLR1F, NSMAF, GLMP, PDE9A, TACC1, SEL1L3, TMPRSS2, TBC1D8, STK17B, SLC25A33, CALU, XPOT, JAG1, CENPN, TRIB3, MYL12A, BKGD, CAMKK2, ALDH1A3, SLC35F2, SLC41A1, CHKA, UGGT1, MTHFD2,
TSC22D1, IFRD1, ZNF532, C1orf116, AFF3, TMTC2, SHROOM3, GRHL2, HERC1, ABHD2, GLYATL2, HSP90B1, TFRC, UNC13B, DHCR24, NVL, SELENOI, LAMA3, PIK3AP1, MOCOS, PCYT2, DST, ITPR2, CSGALNACT1, PRKCA,
GOLGB1, DUXAP9, ARHGAP26, ATP10A, RAB3B, RAB4A, ARHGEF26, SRP19, CRISPLD2, EFNA5, PRDX6, C19orf48P, LRRC59, HGD, F2RL1, SORD2P, ONECUT2, ANKH, SEMA3C, SNAI2, SURF4, IDH1, AASS, PIGH, MIA2,
HERPUD1, GLYATL1, SORD, SLC15A2, FYRD1, ENDOD1, PTPRJ, BTAF1, HYOU1, DBI, USP25, CANX, PPM1K, ZBTB16, GOLGA4, OTULIN, HERC3, AKAP1, SRPRB, KLK3, C1orf21, WWC1, LAMC1, SIPA1L2, NKX3-1,
SLC25A36, GLUD1, PMEPA1, KLK4, AHNAK, SEC61A1, STK39, TEX2, SAR1B, ARFGEF3, WARS1, SLC36A1, HSD17B4, PLPP1, GREB1, MTMR9, FICD, PLA2G12A, FOXD4, EFCAB12, PFKFB2, FBXO38, RANBP2, NIBAN1, FAM174B,
TNFRSF10B, SEC22C, FKBP5, SEC11C, DOCK4, SLC25A37, DYNC1H1, RHOU, GCLM, SLC2A12, MBOAT2, ABCC4, LRIG1, HOMER2, CCPG1, MTOR, PRR15L, ARFGEF2, MALT1, CDV3, MCCC1, IARS1, LRP8, LIFR, LIMCH1,
TPM1, PTPRM, CDYL2, NFKBIA, LMAN1, TMCC3, CDC14B, PPFIBP1, FAT1, LPAR3, SLC43A1, ITGAV, CERS6, CEBPG, ELOVL1, MCCC2, BDP1, TBX15, RALGAPA2, LAT2, UBR4, CHRNA2, NCAPD3, SOCS2, ZNG1A

Down-regulated or lower (250):
ABCA1 ABCA12 ABHD16B AC010970.2 AC245100.1 ACP3 ADPRHL1 AGO4 AIDA AIF1L AJUBA AKT1S1 AMIGO2 AMOTL2 ANKRD16 ANP32B ARHGAP30 ARL6IP5 ASAP2 ATIC ATP1B1 ATP5F1D BAMBI BARD1 BCHE
BICRA BMF BTD C1R CALM3 CAMK2N1 CASP2 CBLN2 CCDC71 CCDC85B CCN1 CCNF CCNG2 CDK8 COBL COL5A2 COLEC12 COPS6 CSMD1 CTDNEP1 CTSH CUEDC2 CXXC5 CYB561A3 DTNB
DUSP1 DUSP16 ECH1 EGR1 EIF1 EIF3C EIF5A ENTREP3 ETFB EXOC3 FBXW4 FEZF2 FOLH1 FOS FOXN3 GALNT3 GASK1B GHDC GLI3 GOLPH3L GPER1 GPR137 GPR63 GPRIN2 GRB7
GRIK1 GUSBP1 HACL1 HEPACAM HES1 HLA-V HMGA1 HNRNPA2B1 HNRNPA3 HNRNPD HNRNPUL2-BSCL2 HOXC12 HOXC13 HSPA1L IL1RN INSIG2 IPO8 IRX5 KALRN KHDRBS1 KIF5B LASP1 LPCAT3 LPCAT4 LRIG3
LRRN1 LRRTM3 MACIR MACROH2A2 MAGED1 MAML3 MAPK3 MAPRE2 MAST4 MBD3 METRN MID1 MLF2 MORF4L1 MOSPD3 MT-CYB MT-ND4 MT-ND5 MVB12B MYLK MYRIP NAPEPLD NCOA7 NET1 NETO1
NFKB1 NINL NLRX1 NOB1 NOP53 NUDT4 NWD1 OAS3 OCLN OR51E1 OSR2 PABPC1 PBX1 PCDH11X PCDH11Y PCED1B PCGF2 PCIF1 PDK2 PGAP2 PHGDH PIK3IP1 PIK3R1 PIM1 PITX1
PKIB PKNOX2 PLA2G2A PLD1 PMS2 PMS2CL POU2AF3 PPDPF PRKD1 PRPF19 PRPF40B PRPH PRR36 PTPA PYROXD2 RAB11B RAB13 RASA4CP RFX3 RNF145 RNF26 RNPEP RP11-1415C14.4 RP11-98J23.2 RPA1
RPS28 S1PR2 SACK1A SALL2 SBK1 SCARA3 SDC4 SELENBP1 SEPTIN9 SESN3 SGSM3 SH3RF1 SI SLC12A2 SLC12A6 SLC30A4 SLC33A2 SLC37A3 SLC44A1 SLC44A4 SLC7A5 SLITRK3 SMAD7 SMDT1 SNRK
SNRNP200 SOX9 SPATA20 SPTLC3 SRGAP3 SRMS SRSF6 ST6GALNAC6 ST7 TAF15 TERF2 TFF3 TGIF2 TGM3 TKFC TM7SF2 TMCO5B TMEM144 TMEM38B TMEM98 TNFSF15 TP53I13 TRPS1 TULP4 TXN2
TXNRD2 UBQLN2 UGT2B15 UGT2B17 UNK VARS2 VASP VPS51 VSTM2L VWA2 VWF WWP2 YAP1 ZBED10P ZBTB43 ZBTB7B ZFP36L1 ZFTA ZNF385A ZNF385C ZNF580 ZNF703 ZNF736 ZNF827 ZNRF1

Study: GSE114267
